BRD-U94846492_Quinine hemisulfate salt monohydrate_SNGM_6.0_h_10.0_um
Homo sapiens, Harmonizome dataset LINCS L1000 CMAP Signatures of Differentially Expressed Genes for Small Molecules

Set type: small molecule perturbation
Association: gene-small molecule associations by differential expression of gene following small molecule perturbation
Measurement: gene expression by L1000 assay

Increased expression (65):
HMOX1 RAMP1 TRIM13 BPHL CEP57 LOC100505650 MUC5B RIPK4 EMX2 RCBTB2 SPON1 SPON2 MEF2C RHOBTB3 TPST2 HOOK2 1060P11.3 AEBP1 SYNE3 FTH1 THY1 KRT19 CHST15 SLC5A3 FZD5
MUC16 AKR1C2 GPNMB IFNAR1 TMPRSS4 PDE8B COL10A1 SERPINF1 LRRC15 AKR1C1 LMO3 MRTFB PEG3 DLK1 GAS7 WNT5A CRKL CLEC2B ABCB6 SORL1 AKR1C3 CHL1 CPA3 CDK19 SCGB2A1
TSPAN7 RGCC PAEP MKNK1 CPSF4 TF COL15A1 CHN1 COL5A2 MUC4 CD163 COMP TRIM2 SCGB1D2 GAGE3

Decreased expression (84):
- ADAMTS1 (ADAM metallopeptidase with thrombospondin type 1 motif 1)
- ADH1B (alcohol dehydrogenase 1B (class I), beta polypeptide)
- ALCAM (activated leukocyte cell adhesion molecule)
- ANOS1 (anosmin 1)
- ARMCX2 (armadillo repeat containing X-linked 2)
- BASP1 (brain abundant membrane attached signal protein 1)
- BEX3 (brain expressed X-linked 3)
- CCN2 (cellular communication network factor 2)
- CCND2 (cyclin D2)
- CD40 (CD40 molecule)
- CELF2 (CUGBP Elav-like family member 2)
- CLU (clusterin)
- COL4A5 (collagen type IV alpha 5 chain)
- CRIM1 (cysteine rich transmembrane BMP regulator 1)
- CST3 (cystatin C)
- CTSC (cathepsin C)
- CXCL14 (C-X-C motif chemokine ligand 14)
- CXCL5 (C-X-C motif chemokine ligand 5)
- CXCL6 (C-X-C motif chemokine ligand 6)
- CXCL9 (C-X-C motif chemokine ligand 9)
- DDX17 (DEAD-box helicase 17)
- DYNLT3 (dynein light chain Tctex-type 3)
- EDNRB (endothelin receptor type B)
- EIF5A (eukaryotic translation initiation factor 5A)
- FABP5 (fatty acid binding protein 5)
- FOLR1 (folate receptor alpha)
- FUT8 (fucosyltransferase 8)
- GATA3 (GATA binding protein 3)
- GATA6 (GATA binding protein 6)
- GLS (glutaminase)
- GNPTAB (N-acetylglucosamine-1-phosphate transferase subunits alpha and beta)
- IFITM1 (interferon induced transmembrane protein 1)
- IGHD (immunoglobulin heavy constant delta)
- IGKV1-5 (immunoglobulin kappa variable 1-5)
- IGKV4-1 (immunoglobulin kappa variable 4-1)
- IGL (immunoglobulin lambda locus)
- IGLJ3 (immunoglobulin lambda joining 3)
- ITGA6 (integrin subunit alpha 6)
- JCHAIN (joining chain of multimeric IgA and IgM)
- KRT10 (keratin 10)
- KTN1 (kinectin 1)
- LGALS3BP (galectin 3 binding protein)
- LXN (latexin)
- LY75 (lymphocyte antigen 75)
- MARCKS (myristoylated alanine rich protein kinase C substrate)
- MET (MET proto-oncogene, receptor tyrosine kinase)
- MPZL1 (myelin protein zero like 1)
- MTCL1 (microtubule crosslinking factor 1)
- NEBL (nebulette)
- NFAT5 (nuclear factor of activated T cells 5)
- NR2F2 (nuclear receptor subfamily 2 group F member 2)
- NTS (neurotensin)
- PAK1 (p21 (RAC1) activated kinase 1)
- PLK2 (polo like kinase 2)
- PTGER4 (prostaglandin E receptor 4)
- QSOX1 (quiescin sulfhydryl oxidase 1)
- RAB11FIP1 (RAB11 family interacting protein 1)
- RARRES1 (retinoic acid receptor responder 1)
- RELN (reelin)
- RET (ret proto-oncogene)
- RGS4 (regulator of G protein signaling 4)
- RNF167 (ring finger protein 167)
- RPL37A (ribosomal protein L37a)
- RPL38 (ribosomal protein L38)
- RPS11 (ribosomal protein S11)
- S100A11 (S100 calcium binding protein A11)
- SEL1L3 (SEL1L family member 3)
- SIK1 (salt inducible kinase 1)
- SMURF2 (SMAD specific E3 ubiquitin protein ligase 2)
- STC1 (stanniocalcin 1)
- STK39 (serine/threonine kinase 39)
- SULT1C2 (sulfotransferase family 1C member 2)
- TCIM (transcriptional and immune response regulator)
- TCN1 (transcobalamin 1)
- TM4SF1 (transmembrane 4 L six family member 1)
- TNS1 (tensin 1)
- TSPAN13 (tetraspanin 13)
- TXNIP (thioredoxin interacting protein)
- UCHL1 (ubiquitin C-terminal hydrolase L1)
- UGCG (UDP-glucose ceramide glucosyltransferase)
- USP14 (ubiquitin specific peptidase 14)
- XPNPEP1 (X-prolyl aminopeptidase 1)
- YWHAE (tyrosine 3-monooxygenase/tryptophan 5-monooxygenase activation protein epsilon)
- ZFP36L2 (ZFP36 like 2 zinc finger CCCH-type)
